Neratinib (maleate)_NCI-H2030
Homo sapiens, Harmonizome dataset Tahoe Therapeutics Tahoe 100M Perturbation Atlas

Neratinib (maleate) perturbation in NCI-H2030 cell line (Tahoe Therapeutics)

Set type: drug perturbation
Association: gene-drug perturbation associations by differential expression of gene following drug perturbation
Measurement: gene expression by RNA-seq

Increased expression (100):
AKAP12 ANKRD11 MCL1 FMNL2 FLNB TPM3 SAMD4A IGFBP3 GBE1 PCBP2 FTH1 KTN1 MYH9 ZFAND3 DYNC1H1 CTNNA1 EEF2 POTEF SCD MAP4K4 APLP2 LRRFIP1 MAP1B MACF1 RPL3
MSN LAMC2 CCNY NDRG1 ATXN1 SOS2 PFKP FNDC3B AGAP1 KIAA0319 CFLAR ZEB1 UPP1 PLOD2 PLEC KLC1 SMOC1 GPRC5A ITGA2 SOD2 PYGL STC2 KCNMA1 AARS1 CDH4
GFPT1 BMP6 MLLT10 SH3KBP1 ITCH TJP1 UAP1 OPTN HIBADH LAMA5 EPAS1 EIF5 WAC AHNAK RABGEF1 NIBAN1 CTBP2 TANC2 PHLDB2 CDC42BPA GAN DOCK4 P4HB ASAP2 IRAK2
KDM7A DOCK5 AKAP13 MTHFD2 GRB10 CDCP1 IMMP2L EPRS1 PTPRJ ABTB2 NUMB ARHGEF2 BRD2 IBTK HIVEP2 ELL2 BTBD9 RAB6A EGFR INHBA KIF13A EZR CUX1 VEGFA MAP4

Decreased expression (100):
- PM20D1 (peptidase M20 domain containing 1)
- TFPI2 (tissue factor pathway inhibitor 2)
- GAPDH (glyceraldehyde-3-phosphate dehydrogenase)
- CYP1B1 (cytochrome P450 family 1 subfamily B member 1)
- BICC1 (BicC family RNA binding protein 1)
- ACTG1 (actin gamma 1)
- HSP90AA1 (heat shock protein 90 alpha family class A member 1)
- ROBO2 (roundabout guidance receptor 2)
- TM4SF1 (transmembrane 4 L six family member 1)
- PTMA (prothymosin alpha)
- SLC38A2 (solute carrier family 38 member 2)
- SEMA3A (semaphorin 3A)
- TMSB10 (thymosin beta 10)
- TXNRD1 (thioredoxin reductase 1)
- HSPA5 (heat shock protein family A (Hsp70) member 5)
- EFNA5 (ephrin A5)
- HDAC9 (histone deacetylase 9)
- HNRNPA2B1 (heterogeneous nuclear ribonucleoprotein A2/B1)
- KYNU (kynureninase)
- NEGR1 (neuronal growth regulator 1)
- MKLN1 (muskelin 1)
- IGF2 (insulin like growth factor 2)
- DENND4A (DENN domain containing 4A)
- NQO1 (NAD(P)H quinone dehydrogenase 1)
- RAD21 (RAD21 cohesin complex component)
- OSMR (oncostatin M receptor)
- TPT1 (tumor protein, translationally-controlled 1)
- RPL4 (ribosomal protein L4)
- SEMA3C (semaphorin 3C)
- EGR1 (early growth response 1)
- WDR43 (WD repeat domain 43)
- ASPH (aspartate beta-hydroxylase)
- ADGRG6 (adhesion G protein-coupled receptor G6)
- YWHAE (tyrosine 3-monooxygenase/tryptophan 5-monooxygenase activation protein epsilon)
- ZNF804A (zinc finger protein 804A)
- AHR (aryl hydrocarbon receptor)
- LOC102724023 (glutamine amidotransferase class 1 domain containing 3B)
- GRAMD1B (GRAM domain containing 1B)
- FGB (fibrinogen beta chain)
- SRGAP1 (SLIT-ROBO Rho GTPase activating protein 1)
- NTN4 (netrin 4)
- BMP5 (bone morphogenetic protein 5)
- VMP1 (vacuole membrane protein 1)
- TFPI (tissue factor pathway inhibitor)
- MAML3 (mastermind like transcriptional coactivator 3)
- SPIDR (scaffold protein involved in DNA repair)
- IGF1R (insulin like growth factor 1 receptor)
- CSGALNACT1 (chondroitin sulfate N-acetylgalactosaminyltransferase 1)
- TOP2A (DNA topoisomerase II alpha)
- THBS1 (thrombospondin 1)
- HNRNPC (heterogeneous nuclear ribonucleoprotein C)
- LDHA (lactate dehydrogenase A)
- CHN1 (chimerin 1)
- HSP90B1 (heat shock protein 90 beta family member 1)
- SVIL (supervillin)
- RERE (arginine-glutamic acid dipeptide repeats)
- NABP1 (nucleic acid binding protein 1)
- MBNL1 (muscleblind like splicing regulator 1)
- ECT2 (epithelial cell transforming 2)
- UTRN (utrophin)
- VIM (vimentin)
- SERPINE2 (serpin family E member 2)
- CRIM1 (cysteine rich transmembrane BMP regulator 1)
- ERBIN (erbb2 interacting protein)
- PABPC1 (poly(A) binding protein cytoplasmic 1)
- TPM4 (tropomyosin 4)
- XRCC5 (X-ray repair cross complementing 5)
- SLC7A11 (solute carrier family 7 member 11)
- BABAM2 (BRISC and BRCA1 A complex member 2)
- RSPO3 (R-spondin 3)
- IER3 (immediate early response 3)
- RPL23 (ribosomal protein L23)
- CAVIN1 (caveolae associated protein 1)
- KDM3A (lysine demethylase 3A)
- CXCL8 (C-X-C motif chemokine ligand 8)
- DDX5 (DEAD-box helicase 5)
- EIF3H (eukaryotic translation initiation factor 3 subunit H)
- DGKD (diacylglycerol kinase delta)
- NCOA7 (nuclear receptor coactivator 7)
- NAMPT (nicotinamide phosphoribosyltransferase)
- KCNQ5 (potassium voltage-gated channel subfamily Q member 5)
- RHEB (Ras homolog, mTORC1 binding)
- NOP58 (NOP58 ribonucleoprotein)
- NPM1 (nucleophosmin 1)
- ANKRD28 (ankyrin repeat domain 28)
- ARL6IP1 (ARL6 interacting reticulophagy regulator 1)
- SOX4 (SRY-box transcription factor 4)
- AK1 (adenylate kinase 1)
- GLIS3 (GLIS family zinc finger 3)
- NCEH1 (neutral cholesterol ester hydrolase 1)
- LAMB1 (laminin subunit beta 1)
- SMAD2 (SMAD family member 2)
- CALM2 (calmodulin 2)
- CNKSR3 (CNKSR family member 3)
- FGG (fibrinogen gamma chain)
- IGFBP4 (insulin like growth factor binding protein 4)
- PPP1R10 (protein phosphatase 1 regulatory subunit 10)
- SRGN (serglycin)
- NFIA (nuclear factor I A)
- TMEM123 (transmembrane protein 123)
